# Cisplatin-1.17 mg/kg in Saline-Rat-Spleen-3d

Organism: Rattus norvegicus
Source: Enrichr library DrugMatrix
Set type: genes differentially expressed in rat or human cells and tissues after a compound
Resource: https://ntp.niehs.nih.gov/drugmatrix/

Up-regulated or higher (266):
Acly, Hsbp1, Tgfbr1, Ghdc, Oxa1l, Snx2, Hmga2, Nptxr, Eef1g, Nnt, Psmb9, Glb1, Tcf7, Cdc42, Fth1, Snx5, Katnbl1, Hnrnpf, Pkib, Pabir1, Septin2, Bcap31, Lrba, Baat, Pld2,
Vipr1, Ptpn18, Inpp5b, Apoa1, Cndp1, Tsc22d3, Papss1, Ptpn7, Snrpel1, Ewsr1, Mbtps1, Arhgap27, Wipf1, Dock8, Rpl29, Npy, Pip5k1c, LOC120101643, Cdk19, Rasa3, Eif3h, Rps5, Fmnl1, LOC498277, Hrg,
Per1, Zfp36l2, Farsb, Cebpd, Sash3, Hprt1, Usp2, Akr1b1, Hfe, Faap24, Laptm5, Rai14, Spcs3, Ccni, Txnip, Bst1, Inhbe, Xdh, Shisa5, Htra1, Cp, Ogt, Fbln5, Gldc, Vcam1,
Plac8, Ncoa1, Rere, Rad23b, Arfgef1, Mrpl32, Golga4, Plekha1, Cox5a, Trim5, Rraga, Glod5, Rpl10, LOC685548, Rheb, Rps7-ps20, Fermt3, Ptcd3, Tmed10, Ltbp4, Notch2, Banf1, Tram1, Dusp2, Rpl39,
Arhgef18, Lage3, Ipo7, Pnpla2, Plaat3, Ppp1ca, Akt2, Rpl6, Mtus1, Pcbp1, Ctsh, Zmynd8, Tns1, Degs1, Lsp1, Gspt1, Ctla2a, Pkd2, Etnk1, Pnrc2, Jchain, Psmb10, Snn, Adora3, Prr14l,
Aldh3a2, Asxl1, Clic5, Capn15, Hnrnpa1, Ddi2, Rps11, Marchf6, Cert1, Vmp1, Pan3, Sft2d1, Zcchc7, C17h6orf62-ps1, Ifngr1, Pilrb2l2, Glul, Clic2, Rbm3, Vps51, C1h19orf12, Pawr, Slpi, Tbca, Rpl12,
Cdv3l1, Rbm25, Ctss, Lck, Mrps5, Tsc22d1, Npm1, Tacr1, Cxcl10, Nrep, Tln1, Map2k5, Hadhb, Sesn1, Foxn3, Gpnmb, Myh9, RGD1561181, Cops4, C2, Serpinb9, Chd3, Serpini2, Fbl, Map3k12,
Ccdc47, Ccl5, Nedd4, Pklr, Map2k1, Fcgr3a, Fabp4, Chst10, Med23, Kdelr2, Atp5pb, Scn4a, Cxcl11, Rarres2, Ythdf3, Ccl6, Ets1, LOC685020, Gsta2, Selenop, Pkdcc, Mgat3, Ptpn11, Clu, Polr1h,
Acta2, Nlgn2, Cdh1, Lcp1, Ddx27, Rps19, Cnp, Tgoln2, Srsf11, Hmox1, Ptprc, Impact, Rab5if, Lyz2, Slc40a1, Mtmr10, Spic, Sdcbp, Ddx21, RT1-Da, Ibsp, Rapgef5, Mag, Stk38, Fgl2,
Sars1, Vps29, Pik3cd, Adgre5, Tpm2, LOC100910973, Acyp1, Pnrc1, Rassf5, Ergic1, Serp1, Zfp638, Ranbp9, Prdx1, Tpm4, Cops9, Alpk3, Septin1, Spon2, Itgb2, Chd4, Il2rb, Il2rg, Rab3ip, Thoc5,
Hnrnpk, Acp5, Asic3, Cd48, Prpf39, Ppp4r3a, Copa, Mmp2, Dennd5a, Tnf, C1qc, Cblb, Lmcd1, Rps20, Psma2, Arf4

Down-regulated or lower (334):
Cpa1, Dnmt1, Ube2b, Clec4a3, Minpp1, Arl6ip5, Psme4, Fn3k, Slc7a12, Mthfd2, RGD1563521, Tsc22d4, Nxt1, Fam89b, Atp5f1c, Psma5, Mmp14, Hmbs, Sfpq, Ucp2, Alad, Rnaset2, Csde1, Srd5a3, Ccna2,
Fkbp11, Racgap1, Ggh, Zfx, Tuba1b, Babam2, Atp6ap2, LOC366772, Snx3, Mrpl9, Ddx24, Psme1, Papola, Emb, Fyttd1, Itm2c, S100a9, Ubxn6, Tpt1, Supt16h, Rps10, Nop53, Cdk1, Hk1, Psmc4,
Sertad2, Atp5mc3, Tagln2, Mta2, Cenpt, Gle1, Taldo1, Rack1, Rpl23, Bnip3l, Alas2, Ppp1r9b, Hdac1, Abcb10, Zfp36l1, Prdx2, Ptpa, Psmb7, Mki67, Arhgdib, Rcor1, Calm2, Cnot8, Hspa5, Ptpn6,
Ybx1, Atp6v0b, C1h9orf40, Sdhb, Rps8, Psmb3, Guk1, Rnf10, Smad5, Anp32e, Rps17, Ssr2, Gp2, Mkrn1, Tln2, Kmt5a, Khk, Psmc1, Pecr, Eef2, Jtb, Srrm2, Ldha, Etf1, Marcks,
Incenp, Tmem50a, Bsg, Fen1, Akap17a, Kcna2, Sparc, Cul3, Srsf5, Pacc1, Isca1, Urod, Sub1, Raly, Mpp1, Selenof, Skap2, ELA2, Arid2, Cdr2, Dhrs11, Pts, Manf, Sod1, Ndufb8,
Ptprj, Hemgn, H1f0, Gclm, Ap1s2, Phb2, Tmem176a, Txn1, Pitpnb, Mpst, Fos, Trim27, Dnase1l3, Ifrd2, Ap2m1, Sert1, C1qb, Ppie, Ran, Utp3, Sf3b2, P4hb, Snrnp27, Rhog, Ptp4a3,
Sycn, Cpb1, Klf6, Pla2g1b, Ybx3, Nme2, Urah, Kcnn4, Use1, RGD1564906, Gabarap, Polr2g, Bpgm, Zeb1, Pip4k2a, Fcgrt, Atp5mc2, Vapb, Klrb1a, Kifc1, Rpl32, Trappc2, Mybl2, Nudt16l1, Amy2-ps2,
Rrp7a, Arf5, Spop, Ctrl, Cd37, Cdipt, Nedd4l, Fbxo7, Phospho1, Acadl, Rab29, Arl5c, Rab8b, Vamp5, Memo1, Sptbn1, Top1, Ube2j2, Eif5, Gypc, Stt3b, Hspe1, Lyl1, Apoe, Hectd1,
Ca2, Xpo7, Myo9b, Clns1a, Rps3a, Cdkn2c, Gadd45a, Dut, Rpsa, Gdi2, Pth2r, Dek, Ddx6, Dot1l, Haus4, Lig1, Cxcl12, Tmem14c, Fech, Sh3bgrl3, Tubb4b, Gata1, Ubl4a, Abi3bp, Nr1h2,
Usp7, Galnt2, Rrm1, Tmed7, Snw1, Csrp1, Clps, Atp5f1d, Marf1, Serbp1, Rps15, Rec114, Smap2, Nfe2, Ip6k1, Bach1, Ndufa5, Swi5, Bin1, Itpa, Srrm1, Cd3d, Ikzf5, Lrp6, Cisd1,
Prg2, Pgap6, Dapk1, Msl2, Rsad2, Wbp2, C1qa, Tubb5, Vim, Kel, Mknk1, Tmcc2, Mrpl28, Vsir, Clcn1, Macroh2a1, Eif4a1, Ppp3ca, Hmgb2, Fbxw5, Ccnd2, Selenow, Cnn2, Eif2s1, Ckap5,
Bcas2, Hbs1l, Abtb1, Asns, Tcp11l2, Cbx6, Eef1b2, Rab11a, RT1-DMb, Tor1aip1, Rpp14, Tmem256, Nsmaf, Txnl4b, Ypel3, Aif1, S100a16, Cnppd1, Cnot10, Actl6a, Stk10, Psmc2, Prr14, LOC100912041, Smox,
Ldhal1, Cdca4, Cfl1, Prc1, Pola2, Cr1l, Rbm10, Rps6, Nap1l1, Zfand6, Pck2, Tmod1, Cela1, Rbm8a, Dnajc9, Alox15, Cyb561a3, Atosb, Abcb6, Tfrc, Thada, Creg1, Gpha2, Gstp1, Usp32,
Tardbp, Ypel4, Rpl10a, Stmn1, Psmd4, Trir, Gda, Tmpo, Cd74
